Ropivacaine (hydrochloride monohydrate)_A498
Homo sapiens, Harmonizome dataset Tahoe Therapeutics Tahoe 100M Perturbation Atlas

Ropivacaine (hydrochloride monohydrate) perturbation in A498 cell line (Tahoe Therapeutics)

Set type: drug perturbation
Association: gene-drug perturbation associations by differential expression of gene following drug perturbation
Measurement: gene expression by RNA-seq

Increased expression (100):
- EXT1 (exostosin glycosyltransferase 1)
- MYH9 (myosin heavy chain 9)
- UBC (ubiquitin C)
- HSPA5 (heat shock protein family A (Hsp70) member 5)
- AHNAK (AHNAK nucleoprotein)
- HIVEP2 (HIVEP zinc finger 2)
- FNDC3B (fibronectin type III domain containing 3B)
- SOD2 (superoxide dismutase 2)
- ABTB2 (ankyrin repeat and BTB domain containing 2)
- PALM2AKAP2 (PALM2 and AKAP2 fusion)
- EEF2 (eukaryotic translation elongation factor 2)
- JAK1 (Janus kinase 1)
- SMAD3 (SMAD family member 3)
- PDLIM5 (PDZ and LIM domain 5)
- ZFAND3 (zinc finger AN1-type containing 3)
- APP (amyloid beta precursor protein)
- NAV2 (neuron navigator 2)
- IGFN1 (immunoglobulin like and fibronectin type III domain containing 1)
- ARL6IP1 (ARL6 interacting reticulophagy regulator 1)
- HNRNPA2B1 (heterogeneous nuclear ribonucleoprotein A2/B1)
- SPAG9 (sperm associated antigen 9)
- SEPTIN9 (septin 9)
- INTS6 (integrator complex subunit 6)
- RABGEF1 (RAB guanine nucleotide exchange factor 1)
- ATP1B1 (ATPase Na+/K+ transporting subunit beta 1)
- ZSWIM6 (zinc finger SWIM-type containing 6)
- PLOD2 (procollagen-lysine,2-oxoglutarate 5-dioxygenase 2)
- MDM2 (MDM2 proto-oncogene)
- HSP90AB1 (heat shock protein 90 alpha family class B member 1)
- CALU (calumenin)
- CTBP2 (C-terminal binding protein 2)
- FLNA (filamin A)
- NRIP1 (nuclear receptor interacting protein 1)
- PPP1R15B (protein phosphatase 1 regulatory subunit 15B)
- SPTBN1 (spectrin beta, non-erythrocytic 1)
- NPM1 (nucleophosmin 1)
- ELL2 (elongation factor for RNA polymerase II 2)
- CRIM1 (cysteine rich transmembrane BMP regulator 1)
- ECPAS (Ecm29 proteasome adaptor and scaffold)
- GAPDH (glyceraldehyde-3-phosphate dehydrogenase)
- RHEB (Ras homolog, mTORC1 binding)
- COG5 (component of oligomeric golgi complex 5)
- KMT2C (lysine methyltransferase 2C)
- TTC3 (tetratricopeptide repeat domain 3)
- PTK2 (protein tyrosine kinase 2)
- VIM (vimentin)
- PLK2 (polo like kinase 2)
- DOCK5 (dedicator of cytokinesis 5)
- IFRD1 (interferon related developmental regulator 1)
- DSCAM (DS cell adhesion molecule)
- ANKRD33B (ankyrin repeat domain 33B)
- CHD1 (chromodomain helicase DNA binding protein 1)
- SMG1 (SMG1 nonsense mediated mRNA decay associated PI3K related kinase)
- KDM3A (lysine demethylase 3A)
- SAMD4A (sterile alpha motif domain containing 4A)
- KYNU (kynureninase)
- NAP1L1 (nucleosome assembly protein 1 like 1)
- ATP13A3 (ATPase 13A3)
- YWHAG (tyrosine 3-monooxygenase/tryptophan 5-monooxygenase activation protein gamma)
- RPS27A (ribosomal protein S27a)
- CADM1 (cell adhesion molecule 1)
- PCBP2 (poly(rC) binding protein 2)
- SUCO (SUN domain containing ossification factor)
- UBE2H (ubiquitin conjugating enzyme E2 H)
- POLR2A (RNA polymerase II subunit A)
- DENND4A (DENN domain containing 4A)
- RASA2 (RAS p21 protein activator 2)
- STAT3 (signal transducer and activator of transcription 3)
- UBR5 (ubiquitin protein ligase E3 component n-recognin 5)
- CTNNA1 (catenin alpha 1)
- VCL (vinculin)
- EIF4A2 (eukaryotic translation initiation factor 4A2)
- ITGB1 (integrin subunit beta 1)
- HNRNPDL (heterogeneous nuclear ribonucleoprotein D like)
- JUN (Jun proto-oncogene, AP-1 transcription factor subunit)
- GLS2 (glutaminase 2)
- AKT3 (AKT serine/threonine kinase 3)
- TUT7 (terminal uridylyl transferase 7)
- PPP1R15A (protein phosphatase 1 regulatory subunit 15A)
- NUP98 (nucleoporin 98 and 96 precursor)
- PDIA4 (protein disulfide isomerase family A member 4)
- HELZ (helicase with zinc finger)
- SFPQ (splicing factor proline and glutamine rich)
- ICAM1 (intercellular adhesion molecule 1)
- ANKRD17 (ankyrin repeat domain 17)
- SHB (SH2 domain containing adaptor protein B)
- LDHA (lactate dehydrogenase A)
- RANBP2 (RAN binding protein 2)
- MACF1 (microtubule actin crosslinking factor 1)
- TLN1 (talin 1)
- PTPRJ (protein tyrosine phosphatase receptor type J)
- USP9X (ubiquitin specific peptidase 9 X-linked)
- AKAP9 (A-kinase anchoring protein 9)
- ZFC3H1 (zinc finger C3H1-type containing)
- OGA (O-GlcNAcase)
- LPP (LIM domain containing preferred translocation partner in lipoma)
- UBE3C (ubiquitin protein ligase E3C)
- DENND5A (DENN domain containing 5A)
- CDK13 (cyclin dependent kinase 13)
- PALLD (palladin, cytoskeletal associated protein)

Decreased expression (100):
IGFBP3, FRMD4A, GPC6, SPARC, NDRG1, RPS6, HLA-B, FTH1, CP, ZC3HAV1, RRBP1, IMMP2L, SCD, B2M, PLIN2, RAI14, CXCL8, P3H2, ABCA1, SLC5A3, PFN1, PDIA3, GLIS3, TTC28, RPL35A,
ANXA4, HIBADH, PDE4D, TSHZ2, COL8A1, EXOC4, CTSD, TANC2, IFIT2, ZFP36L1, TRIM56, LGALS3BP, ITGA3, CBX3, CXXC1, CUX1, RHEX, IARS1, MRPS6, EIF2AK2, BNC2, UBXN4, FRMD5, OASL, PTGR1,
SDK1, DIAPH3, NUCB2, IFI27, CKAP4, S100A11, RPLP1, IFITM3, HMGB1, OXR1, DIAPH2, CLMP, EFNA5, APOL1, TMSB10, NSRP1, PAX8, LY6E, RAD51B, FTL, RPS6KA2, ANXA1, BABAM2, TRAM1, KIRREL3,
ZBTB20, MTDH, CDK6, UACA, ITFG1, ITM2B, CSF1, PAG1, HLA-A, TPM1, PTH2R, EFHD2, DDX17, VEGFA, MAP4, CYBA, HLA-C, U2SURP, FAM13A, PHF14, ANPEP, RPL36A, IKBIP, MLLT3, IFI44L
